# Docetaxel_SNU-423

Organism: Homo sapiens
Source: Harmonizome dataset Tahoe Therapeutics Tahoe 100M Perturbation Atlas
Set type: drug perturbation
Association: gene-drug perturbation associations by differential expression of gene following drug perturbation
Measurement: gene expression by RNA-seq

Docetaxel perturbation in SNU-423 cell line (Tahoe Therapeutics)

Increased expression (100):
- GLIS3 (GLIS family zinc finger 3)
- HMGA2 (high mobility group AT-hook 2)
- IQCJ-SCHIP1 (IQCJ-SCHIP1 readthrough)
- AKAP12 (A-kinase anchoring protein 12)
- MAGI2 (membrane associated guanylate kinase, WW and PDZ domain containing 2)
- IMMP2L (inner mitochondrial membrane peptidase subunit 2)
- HDAC9 (histone deacetylase 9)
- IGFN1 (immunoglobulin like and fibronectin type III domain containing 1)
- DST (dystonin)
- CDH13 (cadherin 13)
- TRIO (trio Rho guanine nucleotide exchange factor)
- AGAP1 (ArfGAP with GTPase domain, ankyrin repeat and PH domain 1)
- VEGFA (vascular endothelial growth factor A)
- FTH1 (ferritin heavy chain 1)
- KCNMA1 (potassium calcium-activated channel subfamily M alpha 1)
- MACF1 (microtubule actin crosslinking factor 1)
- NDRG1 (N-myc downstream regulated 1)
- IL1RAPL1 (interleukin 1 receptor accessory protein like 1)
- TANC2 (tetratricopeptide repeat, ankyrin repeat and coiled-coil containing 2)
- ITGA2 (integrin subunit alpha 2)
- ITGA3 (integrin subunit alpha 3)
- SDK1 (sidekick cell adhesion molecule 1)
- EXT1 (exostosin glycosyltransferase 1)
- ZSWIM6 (zinc finger SWIM-type containing 6)
- VCAN (versican)
- NHS (NHS actin remodeling regulator)
- KYNU (kynureninase)
- VCL (vinculin)
- EGR1 (early growth response 1)
- ZBTB38 (zinc finger and BTB domain containing 38)
- RAD51B (RAD51 paralog B)
- INTS6 (integrator complex subunit 6)
- NR3C1 (nuclear receptor subfamily 3 group C member 1)
- NEDD4L (NEDD4 like E3 ubiquitin protein ligase)
- SMYD3 (SET and MYND domain containing 3)
- TUBB (tubulin beta class I)
- IGFBP3 (insulin like growth factor binding protein 3)
- FRMPD4 (FERM and PDZ domain containing 4)
- INHBA (inhibin subunit beta A)
- GRIN2A (glutamate ionotropic receptor NMDA type subunit 2A)
- FTL (ferritin light chain)
- SIPA1L1 (signal induced proliferation associated 1 like 1)
- STC2 (stanniocalcin 2)
- IFIT2 (interferon induced protein with tetratricopeptide repeats 2)
- RNF213 (ring finger protein 213)
- PSD3 (pleckstrin and Sec7 domain containing 3)
- FBXL7 (F-box and leucine rich repeat protein 7)
- EDIL3 (EGF like and discoidin domains 3)
- HIVEP2 (HIVEP zinc finger 2)
- PLIN2 (perilipin 2)
- SFRP1 (secreted frizzled related protein 1)
- NRP1 (neuropilin 1)
- IFIT1 (interferon induced protein with tetratricopeptide repeats 1)
- EPAS1 (endothelial PAS domain protein 1)
- TMEM132D (transmembrane protein 132D)
- SEPTIN9 (septin 9)
- ABL2 (ABL proto-oncogene 2, non-receptor tyrosine kinase)
- ASPH (aspartate beta-hydroxylase)
- ANKS1B (ankyrin repeat and sterile alpha motif domain containing 1B)
- FMNL2 (formin like 2)
- IFI6 (interferon alpha inducible protein 6)
- WWOX (WW domain containing oxidoreductase)
- LOC102724023 (glutamine amidotransferase class 1 domain containing 3B)
- SAMD9 (sterile alpha motif domain containing 9)
- ATXN1 (ataxin 1)
- IFIT3 (interferon induced protein with tetratricopeptide repeats 3)
- PMP22 (peripheral myelin protein 22)
- CPEB4 (cytoplasmic polyadenylation element binding protein 4)
- SP100 (SP100 nuclear body protein)
- TFPI (tissue factor pathway inhibitor)
- NCKAP5 (NCK associated protein 5)
- PCLO (piccolo presynaptic cytomatrix protein)
- WFDC10B (WAP four-disulfide core domain 10B)
- DIAPH2 (diaphanous related formin 2)
- CITED2 (Cbp/p300 interacting transactivator with ED-rich tail 2)
- BICC1 (BicC family RNA binding protein 1)
- HLA-A (major histocompatibility complex, class I, A)
- DPYD (dihydropyrimidine dehydrogenase)
- ABCA1 (ATP binding cassette subfamily A member 1)
- FHIT (fragile histidine triad diadenosine triphosphatase)
- ADAM12 (ADAM metallopeptidase domain 12)
- UBE2E2 (ubiquitin conjugating enzyme E2 E2)
- JARID2 (jumonji and AT-rich interaction domain containing 2)
- SAMD3 (sterile alpha motif domain containing 3)
- TRIP12 (thyroid hormone receptor interactor 12)
- SPOCK1 (SPARC (osteonectin), cwcv and kazal like domains proteoglycan 1)
- PPFIBP1 (PPFIB scaffold protein 1)
- ADORA2B (adenosine A2b receptor)
- SOX5 (SRY-box transcription factor 5)
- B2M (beta-2-microglobulin)
- SH2B3 (SH2B adaptor protein 3)
- RND3 (Rho family GTPase 3)
- PAPPA (pappalysin 1)
- MYO1B (myosin IB)
- COL6A3 (collagen type VI alpha 3 chain)
- CDKAL1 (CDKAL1 threonylcarbamoyladenosine tRNA methylthiotransferase)
- GPC6 (glypican 6)
- TRIM55 (tripartite motif containing 55)
- RACK1 (receptor for activated C kinase 1)
- ATP2B1 (ATPase plasma membrane Ca2+ transporting 1)

Decreased expression (100):
- VIM (vimentin)
- GAPDH (glyceraldehyde-3-phosphate dehydrogenase)
- NAMPT (nicotinamide phosphoribosyltransferase)
- HSP90AB1 (heat shock protein 90 alpha family class B member 1)
- UBC (ubiquitin C)
- RPS27A (ribosomal protein S27a)
- PTMA (prothymosin alpha)
- NPM1 (nucleophosmin 1)
- ANXA2 (annexin A2)
- AHNAK (AHNAK nucleoprotein)
- TOP2A (DNA topoisomerase II alpha)
- ARL6IP1 (ARL6 interacting reticulophagy regulator 1)
- TMSB10 (thymosin beta 10)
- MYH9 (myosin heavy chain 9)
- SOD2 (superoxide dismutase 2)
- HSPA5 (heat shock protein family A (Hsp70) member 5)
- HSP90B1 (heat shock protein 90 beta family member 1)
- RPS24 (ribosomal protein S24)
- KDM3A (lysine demethylase 3A)
- MKI67 (marker of proliferation Ki-67)
- HIF1A (hypoxia inducible factor 1 subunit alpha)
- CENPF (centromere protein F)
- EEF2 (eukaryotic translation elongation factor 2)
- OGA (O-GlcNAcase)
- THBS1 (thrombospondin 1)
- MYOF (myoferlin)
- ANLN (anillin, actin binding protein)
- RPL23 (ribosomal protein L23)
- SDC4 (syndecan 4)
- NAP1L1 (nucleosome assembly protein 1 like 1)
- RPS3 (ribosomal protein S3)
- ELL2 (elongation factor for RNA polymerase II 2)
- CANX (calnexin)
- COL1A1 (collagen type I alpha 1 chain)
- RPLP2 (ribosomal protein lateral stalk subunit P2)
- PCBP2 (poly(rC) binding protein 2)
- RPL26 (ribosomal protein L26)
- RPLP1 (ribosomal protein lateral stalk subunit P1)
- KLF6 (KLF transcription factor 6)
- KIF4A (kinesin family member 4A)
- TPM4 (tropomyosin 4)
- ARRDC3 (arrestin domain containing 3)
- APP (amyloid beta precursor protein)
- POLR2A (RNA polymerase II subunit A)
- RPL36A (ribosomal protein L36a)
- UGCG (UDP-glucose ceramide glucosyltransferase)
- CTNNB1 (catenin beta 1)
- ENO1 (enolase 1)
- CALU (calumenin)
- CKAP5 (cytoskeleton associated protein 5)
- RTN4 (reticulon 4)
- CD44 (CD44 molecule (IN blood group))
- ACTG1 (actin gamma 1)
- SPARC (secreted protein acidic and cysteine rich)
- ZNF292 (zinc finger protein 292)
- TPT1 (tumor protein, translationally-controlled 1)
- TPX2 (TPX2 microtubule nucleation factor)
- NUCKS1 (nuclear casein kinase and cyclin dependent kinase substrate 1)
- NAV2 (neuron navigator 2)
- SMC4 (structural maintenance of chromosomes 4)
- HLA-B (major histocompatibility complex, class I, B)
- LCORL (ligand dependent nuclear receptor corepressor like)
- DIAPH3 (diaphanous related formin 3)
- EEF1G (eukaryotic translation elongation factor 1 gamma)
- ACSL4 (acyl-CoA synthetase long chain family member 4)
- GOLGA4 (golgin A4)
- SBF2 (SET binding factor 2)
- SCD (stearoyl-CoA desaturase)
- RPS12 (ribosomal protein S12)
- NT5C2 (5'-nucleotidase, cytosolic II)
- HMGB2 (high mobility group box 2)
- GAS2L3 (growth arrest specific 2 like 3)
- PHLDB2 (pleckstrin homology like domain family B member 2)
- PGK1 (phosphoglycerate kinase 1)
- CADM1 (cell adhesion molecule 1)
- AP3B1 (adaptor related protein complex 3 subunit beta 1)
- MXI1 (MAX interactor 1, dimerization protein)
- EIF2S3 (eukaryotic translation initiation factor 2 subunit gamma)
- P4HA2 (prolyl 4-hydroxylase subunit alpha 2)
- DLG1 (discs large MAGUK scaffold protein 1)
- RPS8 (ribosomal protein S8)
- ITGB1 (integrin subunit beta 1)
- MYL6 (myosin light chain 6)
- TNIP1 (TNFAIP3 interacting protein 1)
- SRGN (serglycin)
- RPS16 (ribosomal protein S16)
- LAMP2 (lysosome associated membrane protein 2)
- RPS25 (ribosomal protein S25)
- PABPC1 (poly(A) binding protein cytoplasmic 1)
- SPAG9 (sperm associated antigen 9)
- EIF4A2 (eukaryotic translation initiation factor 4A2)
- EIF4A1 (eukaryotic translation initiation factor 4A1)
- CALM2 (calmodulin 2)
- FNDC3B (fibronectin type III domain containing 3B)
- AFDN (afadin, adherens junction formation factor)
- HDLBP (high density lipoprotein binding protein)
- DEK (DEK proto-oncogene)
- FLNB (filamin B)
- TMEM123 (transmembrane protein 123)
- RPLP0 (ribosomal protein lateral stalk subunit P0)
